# CPC009 VCAP 6H-rifapentine-10.0

Organism: Homo sapiens
Source: Enrichr library LINCS L1000 Chem Pert
Set type: genes differentially expressed after treatment with a drug or compound
Resource: https://clue.io/

Up-regulated or higher (15):
- ALG12 (ALG12 alpha-1,6-mannosyltransferase)
- ARID1A (AT-rich interaction domain 1A)
- CA12 (carbonic anhydrase 12)
- CD40 (CD40 molecule)
- CHRDL1 (chordin like 1)
- CYP2J2 (cytochrome P450 family 2 subfamily J member 2)
- DBH (dopamine beta-hydroxylase)
- DNAI2 (dynein axonemal intermediate chain 2)
- DSG2 (desmoglein 2)
- FYN (FYN proto-oncogene, Src family tyrosine kinase)
- GNB5 (G protein subunit beta 5)
- NAXD (NAD(P)HX dehydratase)
- NOTCH1 (notch receptor 1)
- SMARCA4 (SWI/SNF related BAF chromatin remodeling complex subunit ATPase 4)
- TBKBP1 (TBK1 binding protein 1)

Down-regulated or lower (23):
ABHD2, ABHD5, ACOX1, ALDH3B1, APOOL, ATXN2L, C6orf62, CALU, CDC14B, CTRB2, DPT, ENPP1, FAM234B, HES1, IMPG1, LEPR, MLLT11, MVB12B, NTRK2, PREPL, RAD50, RB1, TAF1A
